CPC006 LOVO 6H-tyrphostin ag 1478-56.78
Homo sapiens, Enrichr library LINCS L1000 Chem Pert

Set type: genes differentially expressed after treatment with a drug or compound
Resource: https://clue.io/

Up-regulated or higher (114):
- BRD3OS (BRD3 opposite strand)
- ALDH7A1 (aldehyde dehydrogenase 7 family member A1)
- LSM14A (LSM14A mRNA processing body assembly factor)
- ACTN2 (actinin alpha 2)
- CALU (calumenin)
- KIAA0753 (KIAA0753)
- DNMT3L (DNA methyltransferase 3 like)
- EIF1AX (eukaryotic translation initiation factor 1A X-linked)
- CASP10 (caspase 10)
- HAX1 (HCLS1 associated protein X-1)
- RETREG2 (reticulophagy regulator family member 2)
- PPFIBP2 (PPFIB scaffold protein 2)
- WDR26 (WD repeat domain 26)
- NPM1 (nucleophosmin 1)
- CLEC4A (C-type lectin domain family 4 member A)
- UBQLN2 (ubiquilin 2)
- PPIA (peptidylprolyl isomerase A)
- GALNT3 (polypeptide N-acetylgalactosaminyltransferase 3)
- FBXL12 (F-box and leucine rich repeat protein 12)
- STX1A (syntaxin 1A)
- CCDC144A (coiled-coil domain containing 144A)
- OXA1L (OXA1L mitochondrial inner membrane insertase)
- CLDN7 (claudin 7)
- CBLL1 (Cbl proto-oncogene like 1)
- ABR (ABR activator of RhoGEF and GTPase)
- AP3S2 (adaptor related protein complex 3 subunit sigma 2)
- MNAT1 (MNAT1 component of CDK activating kinase)
- IGF2BP2 (insulin like growth factor 2 mRNA binding protein 2)
- SLC22A1 (solute carrier family 22 member 1)
- EDNRB (endothelin receptor type B)
- CLEC7A (C-type lectin domain containing 7A)
- IFNA2 (interferon alpha 2)
- TCERG1 (transcription elongation regulator 1)
- EBP (EBP cholestenol delta-isomerase)
- UBE2C (ubiquitin conjugating enzyme E2 C)
- DCAF10 (DDB1 and CUL4 associated factor 10)
- ASRGL1 (asparaginase and isoaspartyl peptidase 1)
- RBCK1 (RANBP2-type and C3HC4-type zinc finger containing 1)
- APAF1 (apoptotic peptidase activating factor 1)
- MSX1 (msh homeobox 1)
- AAK1 (AP2 associated kinase 1)
- C5 (complement C5)
- EDA (ectodysplasin A)
- COPZ2 (coat protein complex I subunit zeta 2)
- P2RY14 (purinergic receptor P2Y14)
- GREM2 (gremlin 2, DAN family BMP antagonist)
- HOMER2 (homer scaffold protein 2)
- TCF20 (transcription factor 20)
- IDH3A (isocitrate dehydrogenase (NAD(+)) 3 catalytic subunit alpha)
- VWA7 (von Willebrand factor A domain containing 7)
- HOOK2 (hook microtubule tethering protein 2)
- CACNG4 (calcium voltage-gated channel auxiliary subunit gamma 4)
- C2CD5 (C2 calcium dependent domain containing 5)
- CAV2 (caveolin 2)
- P2RY2 (purinergic receptor P2Y2)
- LINC03124 (long independently transcribed non-coding RNA 3124)
- FNDC3A (fibronectin type III domain containing 3A)
- GINS3 (GINS complex subunit 3)
- CDC14A (cell division cycle 14A)
- SKP1 (S-phase kinase associated protein 1)
- TOR1AIP1 (torsin 1A interacting protein 1)
- CYP2J2 (cytochrome P450 family 2 subfamily J member 2)
- DNTTIP2 (deoxynucleotidyltransferase terminal interacting protein 2)
- FAM13B (family with sequence similarity 13 member B)
- MOCS2 (molybdenum cofactor synthesis 2)
- CD40 (CD40 molecule)
- FAM234B (family with sequence similarity 234 member B)
- ETV2 (ETS variant transcription factor 2)
- GGA3 (golgi associated, gamma adaptin ear containing, ARF binding protein 3)
- TAOK2 (TAO kinase 2)
- CIB2 (calcium and integrin binding family member 2)
- CHRDL1 (chordin like 1)
- JUN (Jun proto-oncogene, AP-1 transcription factor subunit)
- PRKAG2 (protein kinase AMP-activated non-catalytic subunit gamma 2)
- AQP5 (aquaporin 5)
- LINC00472 (long independently transcribed non-coding RNA 472)
- PYGL (glycogen phosphorylase L)
- CTRB2 (chymotrypsinogen B2)
- TRIM13 (tripartite motif containing 13)
- ITGB4 (integrin subunit beta 4)
- APEH (acylaminoacyl-peptide hydrolase)
- CDHR1 (cadherin related family member 1)
- EHD1 (EH domain containing 1)
- ADH5 (alcohol dehydrogenase 5 (class III), chi polypeptide)
- RPA2 (replication protein A2)
- MAIP1 (matrix AAA peptidase interacting protein 1)
- CCL25 (C-C motif chemokine ligand 25)
- GGCX (gamma-glutamyl carboxylase)
- EXD3 (exonuclease 3'-5' domain containing 3)
- CCHCR1 (coiled-coil alpha-helical rod protein 1)
- PLS1 (plastin 1)
- ELK1 (ETS transcription factor ELK1)
- PKP3 (plakophilin 3)
- HBB (hemoglobin subunit beta)
- AIRIM (AFG2 interacting ribosome maturation factor)
- ARHGAP33 (Rho GTPase activating protein 33)
- ACO2 (aconitase 2)
- MAGI1 (membrane associated guanylate kinase, WW and PDZ domain containing 1)
- AKR1C2 (aldo-keto reductase family 1 member C2)
- ATAD2 (ATPase family AAA domain containing 2)
- INHBE (inhibin subunit beta E)
- CCDC92 (coiled-coil domain containing 92)
- DSG2 (desmoglein 2)
- CACNG5 (calcium voltage-gated channel auxiliary subunit gamma 5)
- ANP32A (acidic nuclear phosphoprotein 32 family member A)
- ANK1 (ankyrin 1)
- ADAM10 (ADAM metallopeptidase domain 10)
- DHCR7 (7-dehydrocholesterol reductase)
- GZMA (granzyme A)
- RADX (RPA1 related single stranded DNA binding protein, X-linked)
- MARS1 (methionyl-tRNA synthetase 1)
- EIF4B (eukaryotic translation initiation factor 4B)
- RPL28 (ribosomal protein L28)
- HK1 (hexokinase 1)

Down-regulated or lower (88):
- HTR5A (5-hydroxytryptamine receptor 5A)
- RBM6 (RNA binding motif protein 6)
- NTRK2 (neurotrophic receptor tyrosine kinase 2)
- BABAM2 (BRISC and BRCA1 A complex member 2)
- ASXL2 (ASXL transcriptional regulator 2)
- CENPS (centromere protein S)
- BRAP (BRCA1 associated protein)
- TFDP1 (transcription factor Dp-1)
- CD320 (CD320 molecule)
- ADAP1 (ArfGAP with dual PH domains 1)
- GYG2 (glycogenin 2)
- GPAA1 (glycosylphosphatidylinositol anchor attachment 1)
- ATP2B1 (ATPase plasma membrane Ca2+ transporting 1)
- CALU (calumenin)
- PRL (prolactin)
- ADRB3 (adrenoceptor beta 3)
- SH3BP5 (SH3 domain binding protein 5)
- DUSP3 (dual specificity phosphatase 3)
- ARID4B (AT-rich interaction domain 4B)
- HS3ST1 (heparan sulfate-glucosamine 3-sulfotransferase 1)
- CASP3 (caspase 3)
- CAPZA2 (capping actin protein of muscle Z-line subunit alpha 2)
- CBFA2T2 (CBFA2/RUNX1 partner transcriptional co-repressor 2)
- CCND3 (cyclin D3)
- HOXA11 (homeobox A11)
- EPS8L1 (EPS8 signaling adaptor L1)
- CHAT (choline O-acetyltransferase)
- CD8A (CD8 subunit alpha)
- BHLHE40 (basic helix-loop-helix family member e40)
- CARMIL1 (capping protein regulator and myosin 1 linker 1)
- DYNLL1 (dynein light chain LC8-type 1)
- BCAT1 (branched chain amino acid transaminase 1)
- URI1 (URI1 prefoldin like chaperone)
- ARHGAP25 (Rho GTPase activating protein 25)
- CCL19 (C-C motif chemokine ligand 19)
- ATP5MJ (ATP synthase membrane subunit j)
- SMNDC1 (survival motor neuron domain containing 1)
- CLN5 (CLN5 lysosomal BMP synthase)
- GAS2 (growth arrest specific 2)
- KCNJ12 (potassium inwardly rectifying channel subfamily J member 12)
- TLE6 (TLE family member 6, subcortical maternal complex member)
- ARHGEF6 (Rac/Cdc42 guanine nucleotide exchange factor 6)
- L1CAM (L1 cell adhesion molecule)
- ABCA1 (ATP binding cassette subfamily A member 1)
- GRIN1 (glutamate ionotropic receptor NMDA type subunit 1)
- AMDHD2 (amidohydrolase domain containing 2)
- RAB3GAP2 (RAB3 GTPase activating non-catalytic protein subunit 2)
- DDX18 (DEAD-box helicase 18)
- IQGAP1 (IQ motif containing GTPase activating protein 1)
- BZW1 (basic leucine zipper and W2 domains 1)
- CD86 (CD86 molecule)
- IL15 (interleukin 15)
- IGFBP1 (insulin like growth factor binding protein 1)
- ASIC2 (acid sensing ion channel subunit 2)
- DAG1 (dystroglycan 1)
- STAT5B (signal transducer and activator of transcription 5B)
- MYO1F (myosin IF)
- ABHD2 (abhydrolase domain containing 2, acylglycerol lipase)
- IL16 (interleukin 16)
- AHNAK (AHNAK nucleoprotein)
- FAM149B1 (family with sequence similarity 149 member B1)
- AKR1B1 (aldo-keto reductase family 1 member B)
- SESN1 (sestrin 1)
- KIFBP (kinesin family binding protein)
- HFE (homeostatic iron regulator)
- PPWD1 (peptidylprolyl isomerase domain and WD repeat containing 1)
- CACNA1I (calcium voltage-gated channel subunit alpha1 I)
- BAG3 (BAG cochaperone 3)
- ALX3 (ALX homeobox 3)
- IL21R (interleukin 21 receptor)
- DNAI2 (dynein axonemal intermediate chain 2)
- SUV39H1 (SUV39H1 histone lysine methyltransferase)
- SGF29 (SAGA complex associated factor 29)
- SLC35F6 (solute carrier family 35 member F6)
- BBIP1 (BBSome interacting protein 1)
- SLC27A3 (solute carrier family 27 member 3)
- HLA-DMA (major histocompatibility complex, class II, DM alpha)
- LINC01565 (long independently transcribed non-coding RNA 1565)
- CREBL2 (cAMP responsive element binding protein like 2)
- BCL2A1 (BCL2 related protein A1)
- ADAMTS7 (ADAM metallopeptidase with thrombospondin type 1 motif 7)
- CUL4B (cullin 4B)
- RAB11FIP2 (RAB11 family interacting protein 2)
- LDAH (lipid droplet associated hydrolase)
- ARPC2 (actin related protein 2/3 complex subunit 2)
- HNRNPH2 (heterogeneous nuclear ribonucleoprotein H2)
- GTF2E2 (general transcription factor IIE subunit 2)
- AP1M2 (adaptor related protein complex 1 subunit mu 2)
